Organism: Homo sapiens
Source: Harmonizome dataset Tahoe Therapeutics Tahoe 100M Perturbation Atlas
Set type: drug perturbation
Association: gene-drug perturbation associations by differential expression of gene following drug perturbation
Measurement: gene expression by RNA-seq

Increased expression (100):
PKM, VCL, GAPDH, LOC112694756, AHNAK, PYGB, TPT1, EGFR, GLI2, TXNRD1, PTMA, PDE4D, FLNB, EEF1A1, RPLP1, RPS2, CCND1, S100A6, GSE1, S100A4, RPL12, RPL35A, SPRY4, PRPF38B, ATP9B,
FBLN2, PRELID2, RPL26, HSPA8, RPL9, ALDH3A2, RPS24, SERPINB1, MAP3K14, OSMR, GNAS, SERPINB6, IRS1, PLXNA1, RPL34, HEG1, EEF1G, TJP1, RPS6, STAT1, NDE1, LENG8, EBNA1BP2, NQO1, PRDX2,
RPL23, DDAH1, CDC25B, RPL4, NFE2L2, PRRC2B, RACK1, RPS21, RPL36, SQSTM1, HMGA1, RAB27B, RPL30, RPS17, TUBB4B, RPL37A, CD55, ARHGAP25, ZMYND8, GANAB, PGAM4, LARP1, CAPNS1, TM4SF1, MICAL2,
SLC7A1, KLF3, MYL12A, KLC1, ALDH1A2, TRIM25, PARVA, BNIP3, THBD, PRRC2A, RPL27, RPL11, ENTPD6, RPLP0, DLGAP4, TUBB, TAPBP, GOLM1, RASA3, CAPZB, MACROD2, RPS19, TCF25, S100A10, FHIT

Decreased expression (100):
RBMS3, PDE4B, HSP90B1, CPED1, SSBP2, HSPA5, ERO1A, DLG1, NFAT5, HSPA9, RBPJ, ADAM10, HDAC9, JMJD1C, MBNL1, ZNF292, HELZ, KMT2E, HSP90AB1, ZCCHC7, BIRC6, PABPC1, INPP4B, ANXA1, NFIA,
RBM39, ZFAND3, EML4, SOX6, MINDY2, RLF, ECT2, FXR1, SEC31A, CITED2, GLS2, ELOVL5, GFPT1, EPS8, CRIM1, ARIH1, SBF2, TXNIP, HSP90AA1, CALR, GOLGA4, PTK2, TOP2A, AKAP9, QKI,
B3GALT1, KMT2C, CSDE1, TTC3, P4HA1, XPO1, RNF145, MORF4L2, MTHFD1L, FAM13A, PDIA3, FBXO11, ASCC3, ARID4B, LRPPRC, GPHN, HNRNPU, PICALM, TFG, KDM3A, UBA6, SPATS2L, USP47, ENOX1, CCNL1,
KTN1, NOP58, CAMKMT, DYRK1A, DSCAM, WAC, SRRM2, IARS1, SEPTIN7, DDIT4, MAP4K5, SMNDC1, RAD18, TNRC6B, BMP2K, DIAPH3, ASH1L, UBE2D3, MON2, N4BP2L2, REV3L, ZEB1, COG5, RAB1A, MED13L

Gene set: Pentoxifylline_SNU-1
Pentoxifylline perturbation in SNU-1 cell line (Tahoe Therapeutics)
